LJP007 A375 24H-GSK-1059615-1.11
Homo sapiens, Enrichr library LINCS L1000 Chem Pert

Set type: genes differentially expressed after treatment with a drug or compound
Resource: https://clue.io/

Up-regulated or higher (150):
- COL1A1 (collagen type I alpha 1 chain)
- PTP4A3 (protein tyrosine phosphatase 4A3)
- NSG1 (neuronal vesicle trafficking associated 1)
- ERBB3 (erb-b2 receptor tyrosine kinase 3)
- TST (thiosulfate sulfurtransferase)
- FNBP1 (formin binding protein 1)
- TXNIP (thioredoxin interacting protein)
- WIPI1 (WD repeat domain, phosphoinositide interacting 1)
- TENT5A (terminal nucleotidyltransferase 5A)
- HCP5 (HLA complex P5)
- ADCY1 (adenylate cyclase 1)
- MSLN (mesothelin)
- HLA-B (major histocompatibility complex, class I, B)
- SLC2A10 (solute carrier family 2 member 10)
- PNRC1 (proline rich nuclear receptor coactivator 1)
- DNAJC12 (DnaJ heat shock protein family (Hsp40) member C12)
- JARID2 (jumonji and AT-rich interaction domain containing 2)
- DDR2 (discoidin domain receptor tyrosine kinase 2)
- ST18 (ST18 C2H2C-type zinc finger transcription factor)
- VCAN (versican)
- IGL (immunoglobulin lambda locus)
- PAK1 (p21 (RAC1) activated kinase 1)
- BAG6 (BAG cochaperone 6)
- IGFBP5 (insulin like growth factor binding protein 5)
- LCN2 (lipocalin 2)
- IGBP1 (immunoglobulin binding protein 1)
- ZDHHC11 (zDHHC palmitoyltransferase 11)
- COL11A1 (collagen type XI alpha 1 chain)
- FZD7 (frizzled class receptor 7)
- CCP110 (centriolar coiled-coil protein 110)
- SULT1A1 (sulfotransferase family 1A member 1)
- AGTPBP1 (ATP/GTP binding carboxypeptidase 1)
- PEG3 (paternally expressed 3)
- MFAP5 (microfibril associated protein 5)
- WDR45 (WD repeat domain 45)
- ASS1 (argininosuccinate synthase 1)
- C4BPA (complement component 4 binding protein alpha)
- CCNG1 (cyclin G1)
- ADD3 (adducin 3)
- SULF1 (sulfatase 1)
- SPINK1 (serine peptidase inhibitor Kazal type 1)
- SOD2 (superoxide dismutase 2)
- HDAC5 (histone deacetylase 5)
- DDIT3 (DNA damage inducible transcript 3)
- KCTD14 (potassium channel tetramerization domain containing 14)
- MVP (major vault protein)
- DEPTOR (DEP domain containing MTOR interacting protein)
- SLC35E2B (solute carrier family 35 member E2B)
- COQ8A (coenzyme Q8A)
- RALGDS (ral guanine nucleotide dissociation stimulator)
- PPM1H (protein phosphatase, Mg2+/Mn2+ dependent 1H)
- GRIA2 (glutamate ionotropic receptor AMPA type subunit 2)
- PTPRG (protein tyrosine phosphatase receptor type G)
- ARAP2 (ArfGAP with RhoGAP domain, ankyrin repeat and PH domain 2)
- FGG (fibrinogen gamma chain)
- BEX1 (brain expressed X-linked 1)
- CD55 (CD55 molecule (Cromer blood group))
- MAN2A2 (mannosidase alpha class 2A member 2)
- GNAQ (G protein subunit alpha q)
- PBXIP1 (PBX homeobox interacting protein 1)
- GAS6 (growth arrest specific 6)
- SFRP1 (secreted frizzled related protein 1)
- KRT19 (keratin 19)
- DHCR7 (7-dehydrocholesterol reductase)
- ASMTL (acetylserotonin O-methyltransferase like)
- MAP1B (microtubule associated protein 1B)
- MYRF (myelin regulatory factor)
- XYLT1 (xylosyltransferase 1)
- ALDOA (aldolase, fructose-bisphosphate A)
- CDK19 (cyclin dependent kinase 19)
- CLNS1A (chloride nucleotide-sensitive channel 1A)
- IRS2 (insulin receptor substrate 2)
- A2M (alpha-2-macroglobulin)
- PLCB4 (phospholipase C beta 4)
- SEC31A (SEC31 homolog A, COPII component)
- GUSBP3 (GUSB pseudogene 3)
- HLA-F (major histocompatibility complex, class I, F)
- SHC1 (SHC adaptor protein 1)
- ETV1 (ETS variant transcription factor 1)
- IGKV3-20 (immunoglobulin kappa variable 3-20)
- BTBD3 (BTB domain containing 3)
- CDKN1B (cyclin dependent kinase inhibitor 1B)
- F5 (coagulation factor V)
- WDR13 (WD repeat domain 13)
- YPEL5 (yippee like 5)
- CREB3L1 (cAMP responsive element binding protein 3 like 1)
- FOXN3 (forkhead box N3)
- PRAF2 (PRA1 domain family member 2)
- MXRA5 (matrix remodeling associated 5)
- COLGALT2 (collagen beta(1-O)galactosyltransferase 2)
- CASP1 (caspase 1)
- PNKP (polynucleotide kinase 3'-phosphatase)
- NTM (neurotrimin)
- PFDN5 (prefoldin subunit 5)
- PTN (pleiotrophin)
- DKK1 (dickkopf Wnt signaling pathway inhibitor 1)
- RETREG1 (reticulophagy regulator 1)
- ORM1 (orosomucoid 1)
- ZFPM2 (zinc finger protein, FOG family member 2)
- F13A1 (coagulation factor XIII A chain)
- ZSCAN18 (zinc finger and SCAN domain containing 18)
- GYG2 (glycogenin 2)
- DCN (decorin)
- BEX4 (brain expressed X-linked 4)
- CTDSP2 (CTD small phosphatase 2)
- HDAC6 (histone deacetylase 6)
- CCND2 (cyclin D2)
- COL5A2 (collagen type V alpha 2 chain)
- CASP10 (caspase 10)
- DMAC2L (distal membrane arm assembly component 2 like)
- IGHM (immunoglobulin heavy constant mu)
- HERPUD1 (homocysteine inducible ER protein with ubiquitin like domain 1)
- ATM (ATM serine/threonine kinase)
- CHAC1 (ChaC glutathione specific gamma-glutamylcyclotransferase 1)
- MAGED1 (MAGE family member D1)
- EPS8 (EGFR pathway substrate 8, signaling adaptor)
- OLFM4 (olfactomedin 4)
- NONO (non-POU domain containing octamer binding)
- LEF1 (lymphoid enhancer binding factor 1)
- PTCH1 (patched 1)
- THBS2 (thrombospondin 2)
- MTSS1 (MTSS I-BAR domain containing 1)
- PDCD4 (programmed cell death 4)
- DKK3 (dickkopf Wnt signaling pathway inhibitor 3)
- RASGRP1 (RAS guanyl releasing protein 1)
- HLA-E (major histocompatibility complex, class I, E)
- NELL2 (neural EGFL like 2)
- CLEC11A (C-type lectin domain containing 11A)
- PLXNC1 (plexin C1)
- AAMDC (adipogenesis associated Mth938 domain containing)
- NPDC1 (neural proliferation, differentiation and control 1)
- NEAT1 (nuclear paraspeckle assembly transcript 1)
- ROBO1 (roundabout guidance receptor 1)
- GLUL (glutamate-ammonia ligase)
- LHFPL6 (LHFPL tetraspan subfamily member 6)
- GPATCH8 (G-patch domain containing 8)
- TMC5 (transmembrane channel like 5)
- NPIPB3 (nuclear pore complex interacting protein family member B3)
- IGLJ3 (immunoglobulin lambda joining 3)
- CEMIP (cell migration inducing hyaluronidase 1)
- SULT1C2 (sulfotransferase family 1C member 2)
- SEL1L (SEL1L adaptor subunit of SYVN1 ubiquitin ligase)
- GAB2 (GRB2 associated binding protein 2)
- CKAP4 (cytoskeleton associated protein 4)
- CD99 (CD99 molecule (Xg blood group))
- CDH11 (cadherin 11)
- CFB (complement factor B)
- NUPR1 (nuclear protein 1, transcriptional regulator)
- SERINC3 (serine incorporator 3)
- IGF1R (insulin like growth factor 1 receptor)

Down-regulated or lower (94):
APOC1 ZMYM2 IGHM HSPE1 SGK1 EZR PTGDS TGFBR2 HSPA8 ADIRF RRAS2 PNP VOPP1 SLC39A8 MELK SDHB PFKP GABRE PARP2 MICALL1 TFRC AK4 C7 SLC27A2 DNASE1L3
EFEMP1 HPRT1 SLC1A1 HDGFL3 HSPA14 FABP5 NAT1 HSP90AA1 HSPH1 TWF1 MME ETF1 TCTN1 CDC20 TUBG1 S100A2 TYMS COL4A2 CCDC86 PGK1 NT5DC2 WT1 SYNCRIP ABCE1 RARRES1
PGAM1 TMEM70 VDAC1 HOXA5 ANPEP TPM4 PDE2A EPHA3 DYNLT1 GPX3 PAX5 STK17A CXCL6 RPA3 CSTA TACC1 EIF4E PRR15L TFPI AQP3 BST2 RGS13 SACS CDC25A HOXC10
KCTD12 VCAM1 PIP LIMCH1 CYB5A KPNA2 TM4SF1 ZFP36L1 RPS6KA1 EIF4A3 KRT7 HSPD1 PFKFB3 CXCL14 KRT14 TFAP2B CA12 MLLT11 NKX3-1
